pyrazinamide mus musculus gpl6246 gse48027 chdir (part 2 of 4)
Mus musculus, Enrichr library Drug Perturbations from GEO 2014

Study: GSE48027
Set type: genes differentially expressed after treatment with a drug or compound
Resource: http://www.ncbi.nlm.nih.gov/geo/

Down-regulated or lower, continued:
Kcnk15, Tex28, Prss40, Krt73, Igf2bp2, Vmn1r22, B230344G16Rik, Gzmm, LOC100505091, Dyrk1a, Igfn1, Or5l14, Slc39a10, Pgc, Iba57, Inafm2, Pramel23, Amd2, Cd2, Mnd1-ps, Pik3ip1, Cacng3, Wdfy1, Slc12a2, Mtus2,
Bpifb5, Larp4, Plpbp, Pla2g3, Eci2, Ccdc120, Rell1, Etfdh, Epyc, Or51f5, Tmprss11f, Ccdc25, Mettl26, Or4n5, Ubr1, Polr2i, Gm16223, Gpr15, Or12d17, Or5b98, Foxc2, Or8b101, Ppp2r2a, Unc5a, Kpna7,
Zfp661, Tfap4, Dsel, Rnu7, Scart1, Mir185, Mcmdc2, 1700072H12Rik, Heca, Hdc, Bpifb2, Sugct, Krtap12-23, Hrct1, Tpi1, Ccdc178, Rny3, Aldh1l2, Or2ag13, Nts, Prr23a4, Spaca6, Lrrc39, Ndor1, Cripto, Minar2,
Phldb3, Mesp2, Osr2, Ndufa8, Foxl2os, Elovl1, Frmpd4, Oxnad1, Ap4s1, Uqcr10, Zfp658, Scoc, Abhd5, Celf5, D030047H15Rik, Smtnl1, S100a7a, Sun1, Lif, Vmn2r23, Yju2, Or1p1c, Lrrtm1, Stx4a, Or10q12,
Ibtk, Slco1a4, Pramel55, Npw, Cox7b2, Ankrd39, Pcdhb19, Bckdk, Arhgef19, Itgb1bp2, Set, Clcnkb, Ppara, Nsmce1, Cog5, Nipal1, Or1j14, Wdr25, Scd2, Cep63, Mir219a-1, Snupn, 1700030J22Rik, Fbxo25, Mirg,
Pin4, Rab3gap1, Bola2, Nlrp6, Pkd1l2, Ap1b1, Tdrd3, Cdh18, Zfp345, Mrgpra1, Mib2, Or7c19, Npvf, Leng9, Mill1, Cul1, Dzank1, Mlc1, Kprp, Nat8f6, Tmbim1, Aldh3b3, Prdm14, Cutal, Obox6,
Erc1, Fhip1b, Dpp4, Dnase1, Mtmr6, Gcnt7, Lpin1, Pank1, Tlcd5, Fth1, Ndn, Airim, Npr2, Stc1, Il7, Syt8, Mc5r, Kpna1, Or51s1, Tkfc, Katnb1, Pcnx1, Gpr151, Tpcn1, Cdr2,
Grik1, Icam5, Mroh4, 1700086D15Rik, Ncbp2, Zfp997, Gp1ba, Atp6v1e2, Gstp1, Igfals, Kbtbd13, Slc30a3, Or4d6, RAB1, Niban2, Npy, Lmf2, Trank1, Prkd3, Ppp2r5b, Mrgpra8, Or5m12, 2510009E07Rik, Gm7489, Tmem205,
H2bc4, Leprot, Slc22a8, Aifm2, Erdr1x, Map4, Sox11, Gsdme, Or5i1, Rph3al, Vmn2r35, Lhfpl7, Appbp2, Uts2r, Nek1, Or2t1, Mypn, Scube2, Trim58, Eng, Rbm19, Gm11810, Trap1a, Rab3b, Gdf2,
Ldlrad2, Neurod6, Six1, Nkx2-4, 4930401B11Rik, Snx14, Potefam1, Ephb6, Rarg, Ptpdc1, AU022751, Or6y1, Ajap1, Cemip, Kif26b, Gm1123, Tti2, Gkn2, Card10, Cttnbp2, Mir653, Gja3, Cpm, Adgrl4, Ush1c,
Pdk4, Oxtr, Ltf, 1700008O03Rik, Gmfb, Idi2, Prxl2b, Cdk20, 1700084E18Rik, Bicd1, Or8k39, Luzp1, Gtf2a1, Gar1, Rbmx, Asl, Nobox, Cdipt, Dscaml1, Ct45a, Stfa3, Bcap31, Gnpda2, Lars1, Lrrc17,
Or6c1b, Tead4, Ddah2, Arl13b, Med9, Neu3, Atl1, Pom121l2, Gpr26, Sult2a2, Usp40, Or52n2b, Nr1i2, Cdkn2a, Nebl, Slc2a13, Dlx1as, Brat1, Or8s10, Dnaaf1, Sdhaf1, Plekhb1, B230206H07Rik, Amigo1, Ginm1,
Sema6c, Krabd5, Or7g27, Gucy2f, Cryz, Crisp3, Zfp354a, Spmip5, Atg12, Mios, Tmem278, Rfc2, Rnf182, Zfp647, Ppil3, Or10d4b, Pla2g4e, Moxd2, 1810030O07Rik, Gipc2, Il1rapl2, Ang6, Tfam, Cd1d2, 1810010H24Rik,
Tmem245, Atoh8, Eif3b, Kera, Vmn1r180, Smad2, Exoc3l, Robo1, Carf, Srsf7, Zfp37, Mroh7, Tmod1, Or10ag2, Dab1, 4732463B04Rik, Kel, Dgkh, Lrpprc, Vmn1r210, Krtap13-1, Gpr153, Zcchc13, Prss28, Kcnj4,
Duoxa2, Cdh2, Ca15, Or8k53, Tnks, Vmn1r236, Smtnl2, Muc6, Slc46a2, Cyb5rl, Vcp, Srpx2, Ms4a15, Tbx6, Abca17, Cul7, Prss34, Dgat2, Cox8c, Slc13a1, Mmp11, Rapgefl1, Crnkl1, Aipl1, Vsx2,
Zfp264, C1ql1, Serpina7, Lgr4, Cdc73, Upp2, Zfp790, Zrsr2-ps1, Prss42, Zfp772, Tpbpa, Krtap15-1, Mctp1, Kif16b, Dnal4, Il17b, Rph3a, Col18a1, Mllt6, Ambp, Nrk, Hbegf, Prss36, Lrfn3, Agmat,
Cfap418, Slfnl1, Aldh3a1, Prokr1, Cstdc1, Duox1, Abhd18, Fv1, Katnip, Mier1, Patl1, Serpinb9d, Neto1, Fam135b, Ralyl, Pitx1, Rmdn3, Neurl1b, Ngef, Ankrd2, Rnf39, Nnt, Cep164, Map3k2, Zfp385c,
Adam1b, Lrrc66, Or5h23, Krtap26-1, Or8g28, Adss1, Dpysl2, Drp2, Hook1, Nrl, Smc1a, Klhl34, Spef2, Klhl8, Cox7a2l, Vps26c, Myl7, Slc29a1, Pcmtd2, Vmn1r35, Tmem218, Defb8, Marveld2, Ap2m1, Zan, Seh1l,
Pls1, Htra1, Dzip1l, Exog, Or9i1, Kcnh4, Atp6v1g1, Zc3h12c, Mir711, Mir501, Macc1, Zfp300, Rfk, Slc66a2, Ate1, Mettl13, Ccdc9b, Hsdl2, Lsm1, Mdfi, Txlnb, Abat, Trp53bp1, Zswim2, Zkscan2,
Zfp747, Fgd5, Gdpd3, Ghsr, Or7g17, Lrrc37a, Zc3h6, Or6b13, Marco, 2210016L21Rik, Mirlet7i, Dgki, Ppid, Slc39a5, Wdr77, Dipk1c, Cer1, P2rx1, Pappa2, Ermardl1, 1700058G18RIK, Klf11, Lingo2, Nsun5, Pofut1,
Hcrtr1, Cdk7, Ppp1r3a, AF357341, Tmem143, B3galt1, Tktl1, Fgfrl1, Acy1, Btn1a1, Vmn2r120, Epg5, Nr2f2, BC030500, Gpr17, Moxd1, Sh3rf2, Atp6v0b, Pithd1, Lcn6, L1cam, Lrrc27, Ptpra, Rhobtb3, Cers1,
Mrgpra3, Lrrc45, Gopc, Ank, Samt2, Rho, Pcdhb22, Chaf1a, Lsg1, H2bl1, Adamts13, Gjd2, Cttn, Gan, Septin12, Atp13a4, Elfn1, Abcb7, Dcc, Abcc6, Fam110a, Dux, Zbtb6, Mmp24, Gk5, Enthd1,
LOC100503696, Tubb1, Slco1b2, Triobp, Or10q1b, Ndufs5, Col9a1, Utp14a, Trip12, Pm20d1, Prss45, Nrip1, LOC100040744, Mir672, Mboat7, Or51e1, Cib3, Abcb6, Cdc42bpg, Cfap161, Tro, Rxfp2, Meox1, 4930583K01Rik, Necap1,
Or4a27, Speer4a2, Msantd3, Rflnb, Abraxas2, 1700001K19Rik, Zfp811, Pik3r3, Ppm1l, Ctr9, Fbxl20, Ppp2ca, Lctl, Edn2, Gltpd2, Umad1, Tmprss7, Rhox2e, Fmo9, Tom1l1, Rab44, Clta, Uprt, Rnf225, Or51b4,
Defb34, Taf7l2, Foxl1, Ift88, Cyp2d9, Ccar2, Krt77, Nfe2l1, Sv2b, Cpne8, 4930512B01Rik, Krtap5-4, Scn4a, Naip3, Pwp2, Cav2, Utp23, Gm6812, Gm4871, Mgat4f, Cntn2, LOC100041346, Pcsk1, Slc30a2, Nenf,
Omt2a, Styxl1, Vmn1r227, Ankrd69, Pitpnm3, Tppp, Ciao3, Fndc10, Zfp940, Hsd11b2, Hirip3, Tdpoz3, Pnck, Sp9, Fgfr4, Zar1, Ahcyl1, Elp3, Hsp90aa1, Gsdmc2, Ntrk2, Pitpnc1, Ppp1r2-ps3, Or4c1, Fthl17a,
Or2y1e, Grk4, D6Ertd474e, Cox5a, Pttg1ip, Gm6815, Psg18, Synm, Rab22a, Cdcp2, Mest, Pramel7, Mir499, Gzme, Gm11992, Zfp24-ps, Irag1, Rxfp1, Ino80b, Krt84, Ldb3, Or8h10, Efcab8, Smug1, Gpsm1,
Inhca, Bhlhe23, Hoxc12, Dnajb4, Gm14744, Atp1a1, Arhgap4, Or12j2, Usp17lb, Phlda1, Cyp2c68, Klhdc8a, Fggy, Acot12, Bcl2l1, Cyp17a1, Pabpc4, Myf5, Dnaaf10, Mir103-2, Or5bw2, Kir3dl2, Parp6, Pdcl2, Tyr,
Emilin2, Rag2, Pafah1b1, Iftap, Efcab15, Itgb5, Mtag2, Try5, Cyp46a1, Galp, Fam133b, 4930447F04Rik, Mamstr, Napg, Ttc34, Sec31b, Arhgef7, Eps15, Il20, Acsbg3, Hgsnat, Sox30, Wdr6, Gpr161, Tbx10,
Nhsl1, Cbln4, Pmpca, Gpr142, Cdk14, Lefty2, Uqcrh, Pcmt1, Ctnna2, Ptprt, BC107364, Dcun1d1, Armcx2, Limk2, Ccdc162, Srsy, Rab23, Sytl4, Cox6a1, Nucb2, Tmem185b, Mir219a-2, Slc9a2, Rbm34, Golga7b,
Rspo3, Spink6, Slc16a12, Or8b1c, Vmn1r51, Eif1, Sprr2i, Capn15, Gm6787, Tmem59, Kcne5, Pcyox1l, Sult3a1, Prl2c1, Mir351, Syt2, Or4k6, Nipal4, Mir212, Sh3bp5, Xrcc5, Fzd8, Psmc6, Or2w3b, Fgfr3,
Vamp4, Col6a3, Sh2d5, Ark2c, Zkscan8, Defb30, Aym1, Grm1, Ssxb6, Slc1a3, Crhbp, Ube2dnl1, Uts2, Cobll1, Kpnb1, Egfr, Or6c6c, Plpp7, Prdm13, Tuba1b, Afap1, Rbm45, Drc7, Cwc15, Acer1,
Runx1t1, Unc5cl, Chrna10, Pard3b, Kcng4, Cpped1, Lonp1, Smok3b, Or4f15, Bag1, Bok, Irf2bp1, Atxn1l, Kcnt2, Or4p7, Usp24, Rpl23a, Tmem225, Dpp10, Or52m1, Armcx5, Tmem95, Fstl4, Or7a36, Speer2,
2900026A02Rik, Sult4a1, Or11n2, Htr6, Odam, Smim33, Rbm3os, Cdk5r1, Atp5f1c, Chadl, Tnp1, Gorasp2, BC021785, Hsf2bp, Serp1, Myo18b, Hrg, Hspg2, L3mbtl1, Anks1, D730001G18RIK, Or10ak12, Fbxl2, Tmed4, Pcdh1,
Ptpn3, Slc22a28, Ucma, BC006965, Vps33b, Bmpr1b, Capza1b, Msi1, Or6c3, Mrps34, Dapk3, Defb9, Rcc1, Atf7, Rin1, Hormad2, Pacrg, Ldhal6b, Gdf7, Slc25a15, Gjc2, BC002230, Ncam1, Abhd6, Wwtr1,
Rps3a1, Aqp7, Tceal1, Zfp341, Gpank1, Cnpy1, Rec114, Mir376b, H2al3, Mir129-2, Emx1, Zfp407, Acaa2, Zfp735, Ermn, Gm12359, Msmb, Gm11529, Eva1c, Fam131b, Slc22a4, Ncbp3, Or4c3d, Ankrd13b, Zw10,
H2-M10.6, Msx3, Mcpt8, Hnrnph3, Larp7, Sec14l3, Fhdc1, Gria2, Rtkn, Spata32, Nr2e3, LOC100505265, Nt5el, Crhr1, Tbcel, Drc11, Myl10, Henmt1, Pgm2, 6430548M08Rik, Speer4e1, Gabra4, Mettl25b, Lin7a, Tff3,
LOC100048185, Rassf3, Aldh1a7, Gfap, Drc1, Ubr3, Tnfrsf19, Ebf3, Or5b99, Fbxo7, Ccin, Plscr1, Frmd8, Gm12191, Nrip2, Marchf8, Adra1b, Herc4, Appbp2os, Krt74, Gm128, Chd7, Frmd8os, Cul3, Ntf5,
Gpr137, DBC1, Zfp385b, Eif2ak3, Fiz1, Krt10, Zpr1, Utp3, Rmc1, Gpr146, Il1f10, Mirlet7a-1, 2410017I17Rik, Asb1, Acsm1, Ccdc149, Ndufaf2, Hpdl, Slc7a15, Nphs1, Tyw1, Purg, N28178, Birc7, Or5w11,
Csl, Or4k5, Nxf3, Prps1l3, Crppa, Slc9b1, Gsdma3, Hspb8, Olfml2a, Faxdc2, Chd1, Phkg1, Gldc, Upf2, Lingo1, Slc25a51, Ppp2r5d, Ormdl3, Klhl7, D5Ertd579e, Tmie, Colec11, Sva, 2310007H11Rik, Them5,
Ybx1, Card14, Mir107, Chct1, Galr2, Slc26a11, LOC100036540, Acoxl, Cadm1, Sdhaf4, Coq2, Baiap2l1, IL1F9, Ncald, C130021I20Rik, Adamts9, Cep250, Kdsr, Lars2, Vma12, Ptch1, Teddm1b, Plb1, Aebp1, Pdlim3,
Cbln3, Pfdn6, Ccdc116, Lcn5, Pin1, Or2n1e, Clns1a, Ubac1, Man1c1, S1pr1, Mylk, Cmtm2b, Or10x1, Zscan30, Stc2, Rbm4, Ifitm10, A430072C10Rik, G6pc1, Kcna10, Glt28d2, Kcnab3, Myh4, Lrcol1, Plxna3,
Ifnl3, Ksr1, Cers3, Pde8b, Acaca, Arvcf, Or51f23b, Ctnna3, Mir504, Piwil2, Vmn2r105, Ints4, Tmem116, Rps8, Kdm8, AI837181, Aip, Ephx1, Firre, Spsb3, Gprasp3, Slx1b, Nyx, C030034I22Rik, Dio2,
Mir25, Rgs21, Or52j3, 9530091C08Rik, Sohlh1, 4933411G06Rik, Sidt2, Sar1a, Ptgfrn, Mdh1, Arih2, Gas1, Or6k6, Tnfrsf1a, Zfp639, Krtap4-26, 2310011J03Rik, Txnl4b, Il36b, Or51g2, Gxylt1, Agmo, Zfp280b, Cep89, Psg20,
Abcf2, Ddx31, Npc1l1, Prx, Tmem87b, Ddah1, Rsph6a, Map4k3, Hoxd13, Vmn2r54, Msh4, Eif1ad6, Icam4, Cpsf7, Gli1, Gfra1, Chchd4, Vps54, Echs1, Sec22a, Lipn, Il6ra, Mcf2l, Klhl2, Or2z8,
Fam209, Iffo1, Thsd7b, Lce1h, Diras2, Gtf2h3, Frmd7, Fn1, Or7e165, Mtrex, Lix1l, Efl1, Nr2f6, Or8g53, Cox19, Alox12b, Cyp2f2, Adam32, Nxf2, Cytl1, Gm9961, Mpi, Wbscr25, Ywhaz, Rcn2,
Aldh1a3, Cntn3, Api5, Mir96, Plagl1, Or5an6, Fn3k, Gtpbp4, Ngb, Matn1, Pepd, Nbeal1, Sned1, 4933402J07Rik, Zbtb8os, Zfp703, Or10d4c, Pth, Rspo2, Cdh23, Fhl2, Rpl9, Hoxb7, Polr1f, Tex12, Madd,
Or6x1, Plekha1, Eif5a, Prl3c1, Gm9885, Nme9, Dgat1, Smarcb1, Dcxr, Rdh7, Dclk3, Ivl, Dleu7, Il11ra3, Twist2, Synpr, Or52u1, Dtwd1, Sptan1, Rfxap, Or2d36, AA986860, C2cd2, Mterf2, Dohh,
Akr1b7, Acvr2a, Stat5b, Akap13, Ripk4, Unc13b, Rufy1, Gulp1, Tm9sf2, Sh3tc2, Chrng, Tmem179, Urad, Ntmt2, Papola, Mrpl11, Mtg1, Fbxo30, Mir680-2, Zdhhc14, Jakmip1, Ca4, Gnpnat1, Tars3, Lrfn1,
Hspa1l, Dbndd2, Slc23a2, Terf2, Brd8, Map7, Dnajc19, Mir717, Garre1, Gemin8, Spata4, Capn9, Mir542, Zbtb3, Stap2, Sbpl, 4930470P17Rik, Med22, Lyg2, Camkmt, Ttpa, Lrp3, Cfap52, Krt71, Ucn2,
Rpl17, Rragc, Mrgprb3, Bspry, Cuta, Alppl2, Trpc5, Klf7, Lrrc34, Magea7-ps, Zfp711, 1600029O15Rik, Cstpp1, Shank3, Tdrd7, Egfl6, Cst5, Eln, Pudp, Adra2b, Zfp563, Agk, Art4, Dok1, Mir668, Lrp5,
Tet1, Exosc5, Tubgcp6, Sgca, Mfge8, Zfp775, Mettl14, Gosr1, Enho, Crybg3, Fstl5, L1td1, Zc3h15, Gemin6, Ythdf3, Klhl1, Klra19, Mtrf1l, Srcap, Prpf40b, Ccdc181, Myo1e, Myo1c, Hoxa2, 1110065P20Rik, Pes1,
Afp, Mrap2, Ecm1, Stmn3, Actg1, Lce1c, Kiz, Arfgap3, Tfdp1, AI854703, Retnlb, Hip1r, Ankrd34c, Tyms-ps, Rims1, Slc22a1, Cadps2, Cdhr5, Zfyve9, Umodl1, Creb3l3, Samt3, Fam170a, Acsl6, Pank3,
Dok4, Or4f4b, Mab21l4, Eef1g, Cspg5, Lepr, Ndnf, Naalad2, Ier5, Slc16a10, Krtap13, Vmn1r202, Rasef, Xkr6, Ceacam5, Unc119b, Acsm2, Ccdc57, Sltm, CYPT10, Hdgfl2, C330024D21Rik, Kcnq2, Or52n4, Krt39,
Cbs, Sycp2, Slc68a2, Rpl13a, Trmt2a, Niban3, Paqr6, Mpp3, Rbm3, Eif2b2, Plekha3, Inpp5a, Mir496a, Rbm28, F11r, Sstr3, Aimp1, Dstyk, Ehhadh, Ccs, Apol8, Rn7sk, Zfp879, Zfp787, Dync1i2,
B3galnt1, Ovol1, Kpna6, Nr0b2, Mmp27, Or4p23, Mamdc2, Afg1l, Sdha, Ddx56, Ntan1, Arsg, Fbxo9, BC090627, Hspa4l, Uevld, Zfp81, Cilk1, Tmem144, B4galt7, Maneal, Mir694, Plag1, Rrbp1, Usp47,
Smim17, Pgap4, AY512915, Lonrf2, Gdap1, Gm3086, Csn3, Usf2, Vmn1r231, Pskh1, Cpa6, Gm13629, Sema3e, Or5d43, Reg1, Aida, Ubl5, Ccdc43, Tollip, Dnaja4, Dhx15, Or10g6, Nudt16, Plekhh3, 4933421I07Rik,
Dpf1, Smoc1, Kifc2, Ypel4, Rapgef3, Rab33b, Tef, Srd5a2, Klf17, Jam3, Itga11, Tmem45b, Kcng3, Clpx, Dnajc25, Atrip, Nphp3, Mip, Gm5886, Or1aa2, Or5aq1b, Or4d10c, Mmgt2, Vmn1r237, Greb1,
Amer2, Banf2, Vmn1r195, Tsnax, Tex35, S100z, Pigw, Hpd, Psma2, Foxa3, Mtnr1a, Chat, Tprg1l, Col6a1, Smad5, Pnma2, Ptf1a, Onecut2, Zbtb41, Mrps16, Mir466, Smoc2, Ralb, Or4k47, Psg-ps1,
Defb35, Mir145a, Pstk, Sprtn, Hkdc1, Bmpr2, Chfr, Ndufb7, Trim54, E230016K23Rik, Mst1r, Hoxa11, Hoatz, Tinag, Fgb, Zfp768, Pmch, Frat2, Serpinb9g, Gnrhr, Srp14, Or4k15, Mir375, Hoxb9, Mrpl58,
Krt85, Or7g22, Npffr2, Dmrtc1b, Add3, Or5p56, Or10s1, Zcchc17, 4921539E11Rik, Atg9b, Mrpl2, Khdc3, Bche, Gas2l2, Or5p62, Or8b47, Pigx, Etnk2, Enkd1, Mei1, Fus, Lrp1b, Zfp352, Dhx16, Gcm1,
Barhl2, Tmtc2, Phgr1, Plekhj1, BC049762, Zyx, Or4k36, Epha8, Nop14, Gja10, Rtf1, Fpgt, Or1j16, Ift56, Serpinb6c, Gm44504, Or5h25, Lactb2, Arhgap28, B3gnt6, Kcnf1, Dnah6, Or1m1, Or10al3, Ccnb1ip1,
Abi3bp, Fam20a, Lamtor5, 4921524L21Rik, Timm50, Or2b11, Ddx18, Vmn1r223, Scgb2b2, Cracd, Prr19, Atp8b1, Lima1, Gpr22, Cntn5, Sost, Tas2r105, Rnf133, Mkrn1, Gas6, STXBP3A, Nudt15, Grpr, Dock9, Gml,
Crybg2, Fer1l4, Tigar, Lmbrd2, Cdh11, Ccdc88c, Sptlc3, Ldlr, Or5ak24, Chrna6, Mpv17l2, Ccdc110, Qrfp, Onecut3, Snx15, Tmprss11e, Gpr88, Rnf11, Miox, Lypd11, BC022687, Pde1a, Rgs9bp, 7330403C04Rik, Spint2,
Ripply2, Tasp1, 9330159F19Rik, Hyou1, Tmem190, Zfp689, Pgpep1l, Gfm1, BC017647, Ppp2r2d, Higd1a, Arl14epl, Cstdc4, Dnajc3, Fbxo17, Fbxw24, Hspa12a, Ube2frt, Hadh, Msl2, Prr3, Defb50, Pabpc5, Cpa1, Trim47,
Qtman, Mindy1, 1700029F12Rik, Zfand1, Asphd1, Pgbd1, Vmac, Mir99ahg, Tmprss6, Paqr3, Dusp26, Rgs3, Dnajb6, Pla2g12b, Gzf1, Or6z7, Thoc2l, Clic4, Dnajc13, Tafa2, Ankdd1b, Ermap, Wee2, Dek, Klhl10,
Cdh15, Oas1e, Ppp1r14c, Nipa2, Oaz1-ps, Spesp1, Cyb561d2, Or2v2, Bicc1, Snrpf, Ak1, 4931440P22Rik, Spam1, Or8g17, Vwa1, Prrg3, Or6b3, Fbn2, Tmc7, Usp46, Bsx, Prima1, 4933432I09Rik, Hmgxb4, Mir329,
Triml2, Ankrd9, Taf9, Pon2, 4831426I19RIK, Zswim7, Loxl2, Or51t4, Aasdh, Trpv6, Ces5a, Dock1, Cacna1h, Alox15, Glyat, Eid2b, Dnaaf19, Or4c106, Vmn2r9, Znhit1, Ifne, Mir148b, Gm12538, Crabp1, Bricd5,
Trpv1, Pnma5, Hopx, Sprr2h, Atp5pb, Rnf151, Pm20d2, Lgr5, Gast, Gal3st3, Fpr-rs3, 1700009N14Rik, Or5h26, Tfpi, Ubtfl1, Sgsm1, Angptl1, Fam13a, Cetn3, Grhl3, Cdh4, Gm5073, Krt31, Snx3, Eml5,
Rgl3, Lamp5, LOC100504642, Rb1cc1, Or6z5, Kiss1, Vash1, 9030612E09Rik, Slc25a1, Gm1587, Serpina1d, Kmt2e, Nefl, Shisa3, Herpud1, Grm6, Necab3, Plcl1, Cpeb1, Bysl, Kbtbd2, Cyp4f15, Ak2, Edil3, Lingo4,
Nr1d1, Srrm4, Fbn1, Cavin4, Or5p5, Spock1, Tmprss9, Zfp398, 6530411M01Rik, Adamtsl5, Dnai1, Vti1b, Scgb2b24, Chst5, Or6k4, Ttc23l, Gm773, Vgll2, Zdhhc8, Cyp24a1, Lbx1, Rgma, Odc1, Rdh14, Pan2, Vmn1r65,
Dnd1, Zbtb2, Cimap1b, Pigp, Cryba4, Kifc1, Fyttd1, Zbtb5, Fzd7, Fam167b, Cldn18, Spdl1, 9130008F23Rik, Hrk, Scnn1a, Cgref1, Qrich2, Atp6v0a4, Phb1, Cth, Arhgef4, Atp5f1b, Fscn2, Myef2l, Or5p55,
Shbg, Dhrsx, D030025P21Rik, Or1o2, Gm11961, Ttc5, Yipf5, Rcn3, Tmem130, 1700010H22Rik, Rnf227, Vmn1r21, Rpl21, Mir1956, Ccdc91, Septin11, Poglut2, Apoa2, Skic3, Or11m3, Defa27, Atp5mf, Gm4371, Mir190b, Bcas1,
Pcyt1b, Or1e26, 1700120K04Rik, Sipa1l2, Klhl42, Slc26a1, Ppp4r2, Mmut, Or2b28, Plat, Nppa, Thap4, Chst3, Zp3r, Lca5l, Zbtb39, Cap2, Siah1b, Or8k17, 9830004L10Rik, Cabs1, Hnrnpk, Crybb1, Anp32a, Muc19,
Dlx1, Gsx2, Dgkz, Impg2, Mapkapk5, Gabrr2, Herc2, Ctps1, Dip2a, Rps6ka2, Mir380, Rarres1, Ca7, Hesx1, Snta1, Lrrc14b, Dusp12, Chd5, Klk6, Cfhr1, Defb6, Exoc5, Vmn1r34, Fam161a, BC049635,
Or4c31, Ctu2, Hapln1, Spryd3, Sypl1, Gm14743, Cwc22, Cyp2d10, Hc, Ankrd22, Col28a1, Dkk1, 4930503E24Rik, Myo9a, Bmpr1a, Tmem186, Smim41, Rimkla, Ptger1, Or14c39, Hnf4a, Obox5, Rrp15, Spred3, Rpl7,
Ppl, Ccdc7a, Krt1, Cxcl15, Vmn1r33, A4galt, Rpl36, Htr3b, Or5b12b, Or10ag60, Or5aq6, Smarcd3, G6pdx, Zfp655, Mucl3, Ccdc146, Mir497, Vmn2r71, Kcnh7, Pcnx2, Slc10a1, Ankrd33, Aars1, Or11g2, Rbbp7,
Klhl14, Sts, Smco1, Speer4cos, Lpo, Aox2, Cnot11, Kcnh5, Irs1, Prmt9, Vps11, Drd1, Sgms2, Clu, Trpm3, Wdr3, Lbx2, Slc38a8, Helt, Mir339, Hspb9, Actl7b, Klhl26, Stim2, Zfp39,
Hdac2, Crb2, Plekhg4, Btbd16, 5730455P16Rik, Atp2a3, Lce1f, Fap, Asb8, Dsg1b, Plac8l1, Ppp1r2-ps9, Bhmt2, Twf1, Irx4, Teddm1a, Aff1, Fhip2b, Chrne, Trmt10b, Usp27x, Tmem220, Psmg3, Pcnt, Pphln1,
Zbbx, Cyb5d1, Rasal2, Mir210, Gykl1, Rab24, Mia2, Celf6, Rps6kc1, Mcrip2, Abcd3, Gm8050, Igf1r, Tmem167, Klhdc2, Rabep2, Phf8l, Acot7, Npas4, Tefm, Acaa1a, Garin1b, Nsfl1c, Scgb1a1, Vmn2r51,
Or5an10, Rbm22, Crygc, Nsun2, Dll1, Ttc39a, Gpsm2, Ddb1, Rasl10b, Gpihbp1, Tmem50a, A330041J22Rik, Krtap9-3, Cpn2, Or52a20, Pnkp, B130006D01Rik, Atl2, Il9, Zbtb44, Tax1bp3, Znhit6, Or13p8, Ptgr2, Aldoart2,
Pde6c, Cnnm4, Or7e168, Or8d2, Arl15, Ptger2, Dll4, Tmem114, Gnmt, Mapk1, Ppp1r15b, Unc79, Nup50l, Slc7a3, Paf1, Snw1, Rims3, Fkbp6, Or7g12, Rab13, Lratd2, Or8g34, Calm4, Foxe3, Klhl11,
Krtap4-1, Igbp1, Ssu2, Atosb, Chdh, Kcns3, Krabd3, Rab40b, Myh3, Ipo4, Llgl2, Gls, Rnf5, Tas2r124, Acot10, Mir688, Dnah17, Fxyd6, Prss55, Rgs8, Bpifb3, Tardbp, Atp6v1g3, Smad1, Msmp,
Cdrt4, Vps26a, Abca12, Hs3st3a1, Ppp1r2, Or9i2, Cdc26, Mgam, Rnd3, Samd14, Prph, Pax1, Ptprv, Fam131c, Heatr5b, Ptx4, Or8k30, Ccdc141, Abca16, Polr2m, Kncn, Tbx22, Foxo3, Tmem267, Nt5m,
Gm10649, Mfap2, Prr23a2, Th, Scube1, Col24a1, Adarb2, Tsen54, Thap6, Lrrn4cl, Gipc1, Robo4, Or5m11b, Rflna, Rn18s, Trim2, Armh3, 1700020N01Rik, Vmn1r159, Ntng2, Cdca7l, Snora19, Gucy2g, Oaz3, Flot2,
Slc25a46, Or8b8, Zfp985, Gm11696, Chrna1, Shox2, Nqo2, Vmn1r19, Smarcd2, Gna11, Grin2a, Ryr2, Speer6-ps1, Gm5089, Or10k2, Rab12, Son, Adgrf3, Krt40, Gpd1l, Khdc1c, Egflam, Lcmt1, Rilpl1, Gstm6,
Or51a43, Dpysl5, Rpl11, Sod1, Txnrd3, Bag3, Swi5, Itga8, Ppp3cb, Oas1h, Pigk, Spata20, Or2h2c, Pzp2, Agps, Slc7a9, Ms4a10, Zfp551, Or8s2, Col27a1, Lkaaear1, Or8g37, Haus6, Ccdc187, Catsper1,
Gm9805, Pi4k2b, Hic2, Klhdc7a, Evi5, Nos1ap, Gm13777, Gtf2ird2, Fhip1a, Trf, Irx3, Ca6, Sema6d, Ap1s1, Zfp82, Entpd1, Iqcm, Eras, Prmt7, Tmem26, Mtss1, Ppp6r3, Tgm2, Srarp, Ntm,
Lrrc7, Magea8, Syce1l, Kcnh2, Ccdc80, Neu1, Serpinb9c, Pitpnb, Ppp1r12a, Afm, Cad, Or52r1, Rbmx2, Il4, Cdcp1, Nmur2, Or10p22, Gm5476, Sympk, Dsp, Zfp783, Akap17b, Iqcf3, Krt36, Eaf1,
Naa50, Il1rl1, Ccdc180, Trav7d-4, Csn1s1, Hspa1a, Psg29, Gm5878, Or5b117, Nat14, Megf6, Copb1, Shf, Cyp2d26, Ptpn4, Gm10584, Ap1s2, Or2ag2b, Mindy2, Mir124a-2, Rnf20, 4933409K07Rik, Wdfy3, Arf6, Or4c111,
Gm10861, Cwf19l2, Dync2i2, 9530056K15Rik, Slc2a7, Zfp35, Miso1, Kif13a, Polr3e, Crebl2, Dlgap1, 4933431E20Rik, Atp8b5, Ube2i, Syt3, Il1r1, Scrg1, Gm16430, Dcbld1, Insig1, Supt16, Marchf10, Rab17, Ppp1r3g, Chid1,
Sike1, Ddx5, Afdn, Nucks1, Cts8, E130006D01Rik, Arxes1, Tmem82, Ndufaf4, Tmem33, Nudt18, Akp3, Slc39a9, Xpnpep1, Reg3d, Igsf3, Or9m1b, Vmn1r29, Hsd3b2, Radil, Or10a49, Ntmt1, Smim38, Hmgn2, BC048609,
Glt8d2, Ocstamp, Podxl, Snx33, Scn10a, Nhlrc4, Cyp4b1, Mill2, Tnfrsf11b, Gnai1, Parl, Grwd1, Magi2, Tceanc2, Sp1, Pitx2, Fbxl16, Nr1d2, Tgm6, Cldn17, Myod1, Piwil1, BC020535, Dnase1l2, Ddx3y,
Tas2r136, Hsd17b12, Ampd2, Shfl, Nfyb, Hoxc13, Srpk3, Nbas, LOC100048345, Clcn5, Best2, Ppm1f, Ccdc112, Sybu, Trim66, Tpbpb, Psmc1, St6galnac3, Ap5m1, Mir500, Or8b39, Ddx1, Ltbp3, Slco1a6, Nmur1,
1700086O06Rik, Surf1, A230083G16Rik, Pcbp3, Cspp1, Ovol2, Tmem125, Gpatch8, Mir666, Gm14403, BC048355, Hes3, Vwde, Dtx3, Macrod2, Slc25a21, Cpxcr1, 1700123K08Rik, Il16, Krt2, Spg7, Osgin1, Or2r2, Cts3, Nucb1,
Cpeb3, Zfp773, Cdh1, Kbtbd12, Rabep1, Lypd1, Chtop, C87436, Kdm2a, Aadat, Myoz1, Tmem45a, Zfp334, Mapk4, Fez2, Hottip, Tex101, Mir713, Col9a2, Dcun1d5, Mief2, Ankrd68, Lin28b, Fitm1, Coa3,
Fmo5, Or8h9, Sowahd, Grhpr, Comp, Catsperz, Syndig1, Maf1, Ccdc14, Spry4, Gata1, Tmem200c, Iqcf5, Tmco2, Il17rd, Lhx9, Gm8479, Uck2, Or6p1, Fhad1, Tex2, Gm6653, Mrgprx1, AY512949, Lasp1,
Cyp39a1, Cracr2b, Dock6, Hoxc9, Dnah2, Zfp157, Smagp, Sdhd, Klk7, Kbtbd11, Ccdc150, Or51r1, Or4p21, Rps16-ps2, Zfp958, Misfa, Cdk12, Vmn1r5, Tafa5, Magix, Vmn2r2, Amfr, Pcgf2, Or10p21, AY761184,
Keap1, Scarf2, LOC100861978, Fam178b, Slc47a2, Mapk15, Or4l1, B3gat2, Or9a7, Cyb5b, Naaladl1, Ggn, Galnt15, Ccdc71l, Or7e178, Samd8, Ano3, Cyth2, Asb7, Rab6b, Tas2r125, Lhx1, Pim3, AW551984, Skor2,
Aadacl2fm1, Ddx46, Serpina11, Dpep3, Slc29a2, Krt78, Matk, Gse1, 4933409G03Rik, Elmo3, Emc8, Sebox, Cfap58, Svop, Gm94, Csgalnact2, Gabra6, Klk11, Prl8a1, Degs1l, Wnt3, Prl8a9, Dpf3, Mettl24, Gsta4,
Srp68, Tcp11, Stum, Gnb1l, Fam246a, Lbr, Or8d6, Zfp597, Gm10069, Atp9b, Tctn1, Hoxa13, Ldlrad4, Glra2, Dnajc22, Timeless, Otc, Commd5, Or5k17, Abhd2, Nostrin, C9, Taf5, Rrm2b, Nudcd2,
Kmt5b, Cdh8, Zfp623, Cd34, Acbd7, Nicol1, Vwa3b, Lpcat2b, Defb15, Khk, Kat5, Klhl23, Vmn2r26, Sord, Htatip2, Papss1, Fbxw28, Opn1mw, Ppm1a, Mlip, Gstt3, Cadm4, Sypl2, Bpifa3, Tmc1,
Egln2, Mrpl21, Cngb1, Jade3, Ankmy2, Fzd1, Adam7, Aplp1, Ttl, Pabir3, Galntl6, 1700069L16Rik, Clec2g, Gnpat, Tmod2, Casz1, Musk, Rai14, Micu3, Nt5c1b, Fam98b, Or2y10, Faap100, Wdr45b, Cdh26,
Or5d38, Lamtor2, Golt1a, Vmn1r199, Dmd, 2010001K21Rik, Eif2b5, Or4c123, Kcne4, Arhgef2, Iglon5, Klhl29, Zfp14, Prdm11, B130016D09Rik, Pdzd11, Sacs, Sec14l5, Cap1, Pou3f1, Or5j3, Erbb3, Ppm1d, Nol4, Klra5,
Tcl1b4, Gspt1, Cwc25, Ppp1r3d, Ccdc182, Or9q2, Fkbp14, Kremen2, Zbtb48, Gpx4, Nkx2-2, Muc15, E2f6, Ptdss1, Klk4, Tigd4, Gpr152, Gprin2, Abcb9, Pcdh9, Olfr242, Auts2, 1700056E22Rik, Acer3, Or10h1,
Syne2, Bckdha, Dmrtc1c2, Aadacl4, Gjc1, Thnsl1, Prune1, 4930584F24Rik, Slc25a39, Lad1, Thoc2, Col17a1, Ttll9, Tle6, Brms1l, Bambi, Cdc23, Sertm1, Spag1, Adck5, Cldn22, Nefh, Galnt16, Irak1bp1, Greb1l,
Aoc1l1, Dnajb7, Sox14, 4930433I11Rik, Gm16551, Or1s2, Tsn, Ncan, Tbc1d14, Cpa2, Or51q1, Ywhab, Ccnl1, Chrm3, Sc5d, Proser2, Mir200a, Gm5134, Tnxb, Col8a1, Hsdl1, Atp1b4, B4galt4, Enpp3, Slc49a4,
Zdhhc22, BC025446, Spint3, Sfxn5, Eif4g2, Dlx2, Dcp1b, Slc6a11, Ptprb, Sofu1, Bkgd, Or8g30, Pcdhb3, Eid2, Pla2g2a, Col22a1, Cdh5, Slc24a4, Cgnl1, Fchsd1, Asb5, Vmn1r71, Ltn1, Chlsn, Nmu,
GM10850, Arhgef28, Cd276, Adh4, Pabpc1l, Or10g9b, Meak7, Nat3, Rhbdd2, Mad2l1bp, Scg3, Psd, Atp2b3, Nwd1, 4933402N03Rik, Mbl1, Gm10636, Map3k6, Fbxl12os, Fgf6, Pipox, E230025N22Rik, Zfp292, Vmn1r13, Spmip9,
Gkap1, Or1o1, Pnliprp1, Itga10, Vmn1r168, Rpe65, Bfsp2, Them4, Coa4, Hus1b, Mir141, Abtb3, Ube2l3, 4932414J04Rik, Or4c124, Arap2, Ugt3a2, Hspa9, Lama2, Or2d4, Fgf13, Mir191, 4930579G24Rik, Tdh, Sdsl, Eapp,
Gon4l, Calml3, Kcnj16, Alyreffm10, Usp54, Ube2ql1, Echdc3, Kcnk9, Prdx2, Tbca, Srp9, Or8b40, Tcaf1, Pxdn, Guca2b, Bcat1, Evc, Panx2, Gcnt4, Sart3, Shc4, Pxt1, Sgcd, Ifnk, Gpr179,
Tcp1, Dhps, Mir463, Tesk1, Eef1akmt1, Jund, Srsf19, Hnrnpa3, Mir29a, Mtif2, Sspn, Clock, Gabra5, Kctd21, Rps4l, Mir30c-2, Cops8, Hhipl1, Sertad4, Gdf10, Spinkl, Brix1, Spon2, Vmn1r20, Rps7
